Organism: Homo sapiens
Source: Enrichr library LINCS L1000 Chem Pert
Set type: genes differentially expressed after treatment with a drug or compound
Resource: https://clue.io/

Up-regulated or higher (26):
A2M OSR2 BCL6 IGFBP2 HMG20B GLUL SGK1 SYNM ARID5B KCNJ2 PLCB1 TXNIP EFEMP1 MYH11 VAV3 MAOA DHRS3 IRS2 CHN1 RGCC ERBB3 GIMAP4 TUBA1A ACTG2 CEBPD
RARRES1

Down-regulated or lower (17):
- ADAMTS1 (ADAM metallopeptidase with thrombospondin type 1 motif 1)
- CD24 (CD24 molecule)
- CRIP1 (cysteine rich protein 1)
- DUSP5 (dual specificity phosphatase 5)
- E2F2 (E2F transcription factor 2)
- FOSL1 (FOS like 1, AP-1 transcription factor subunit)
- GAS6 (growth arrest specific 6)
- HBEGF (heparin binding EGF like growth factor)
- LUM (lumican)
- MAT2A (methionine adenosyltransferase 2A)
- NT5DC2 (5'-nucleotidase domain containing 2)
- PHLDA2 (pleckstrin homology like domain family A member 2)
- PLAAT3 (phospholipase A and acyltransferase 3)
- POPDC3 (popeye domain cAMP effector 3)
- SLC25A13 (solute carrier family 25 member 13)
- SLC39A14 (solute carrier family 39 member 14)
- SYNE3 (spectrin repeat containing nuclear envelope family member 3)

Set: LJP005 BT20 3H-BYL719-0.37
